Organism: Homo sapiens
Source: Enrichr library Diabetes Perturbations GEO 2022
Set type: genes differentially expressed in disease samples or models against controls
Resource: https://appyters.maayanlab.cloud/#/Gene_Expression_T2D_Signatures

Up-regulated or higher (150):
ABCC12 ACOD1 ACOX2 ADNP ADORA3 ALDH1B1 ARHGAP8 ATF3 ATP10D ATP1A4 ATP4B ATP6V1C2 BATF BTG3 CARD11 CBR3 CCL2 CCL4 CCL5 CCL7 CCNB2 CCR4 CCR7 CD226 CD3D
CD3G CD4 CD40LG CD5 CD52 CD7 CD72 CD96 CDC20 CDCA5 CENPF CHRNB3 CKAP2 CKAP2L CLEC4E CRTAM CTLA4 CXCL10 CXCL9 DCT DIAPH3 DSC2 DUSP9 EDARADD EHF
ELOVL3 EXO1 FADS3 FGF12 FGR FRAS1 GALNT3 GALNTL6 GBP3 GBX1 GDF15 GDPD3 GGT7 GPR132 GPR171 GRAP2 GSAP GSTA1 GZMA GZMB GZMK HSD17B13 IFIT3 IFNG IL2RB
ILDR1 IMPG1 ITGAX ITK IZUMO1R KLRD1 KNTC1 LCK LCTL LILRA6 LIPH LRP8 LRRC10B MASP2 MGAT5B MNS1 MSMP MX1 NCAN NCF4 NECTIN4 NEK2 OLR1 PBK PCDHB6
PDCD1 PGRMC2 PIK3C2G PLPPR4 POU4F1 PPP1R1C PRF1 PRR32 PRRT4 PTGDS PTGS2 RAB6B RASGEF1A REEP2 RPP25 RSPO4 RUNX3 SELE SERPINA12 SH2D1A SKA1 SLAMF8 SLC15A2 SLC24A2 SLC25A31
SLC2A5 SP9 SPAG16 SPAG5 SPATC1 SPN SPP1 SULT2B1 SYCE1 TACR2 TCF7 TEX11 TINAG TMEM151A TNFRSF12A TOP2A TREML2 TRIM38 UBD VIL1 WASF3 XCL1 ZAP70 ZBP1 ZWILCH

Down-regulated or lower (210):
TNNC1, ASB10, PGAM2, SEL1L3, SLC6A4, TCAP, KLHL40, ASB11, MYPN, TCEAL7, USP13, PCDHAC2, MYOZ1, IP6K3, VGLL2, CAMK2A, NEU2, MYLK4, ATP1B4, FLNC, KLHL34, LRRN1, PVALB, TPM2, EEF1A2,
LMOD3, XIRP2, DHRS7C, KLHL31, WNT4, STAB2, MYH7, SLN, XIRP1, SNAI3, FXYD6, OBSCN, OSCAR, MUSK, CFAP61, PADI2, METTL21C, MLF1, CAPN3, TNFRSF19, CYP2E1, TRIM55, LPAR2, MSTN, ANKRD2,
TMOD1, MYOZ3, KLHL33, TRIM54, OLIG1, RRAGD, GCOM1, TNNC2, FLRT1, SMYD1, ASB2, LRRN3, PPP1R3A, TTN, ATP13A5, DRC1, SMPX, MYH4, TNNI1, MYADML2, CAP2, FZD10, RBFOX1, MYH2, SCN4A,
RYR1, MYL3, TNNT1, STON2, ALPK3, THBS4, MYBPC2, MYOC, YIPF7, MYH7B, ACSL6, LRRC14B, MYOM2, LBX1, SGK2, RPL3L, PDLIM3, GEMIN4, CASR, ANK1, FAM131B, CACNG1, KCNC4, ABRA, SGCG,
ANO5, JPH2, CKM, KLHL41, CACNA1S, FITM1, MYH3, ALDH1L2, POPDC1, SERINC2, CRHR2, ASB16, ACTN2, RBM24, SCN4B, LRRC30, HSPB7, BAIAP2L1, KLHL38, ST8SIA5, FOXD3, TNNT3, ART1, MYL2, ATP2A1,
TMEM171, ASB15, PLA2G4E, CKMT2, ASB14, CTXN3, SMTNL1, STMN4, FGF13, DDIT4L, MYBPC1, CLCN1, CSRP3, KY, TRIM63, TCEAL5, APOBEC2, CASQ1, ASPHD1, HRC, GPR88, NRAP, NEB, UNC93A, MYOD1,
FNDC5, LMOD2, PYGM, RTN2, MYO18B, RBM46, LINGO3, SGCA, LRTM2, SPATA31F3, TMOD4, TNNI2, AMPD1, SLC8A3, FZD9, CAV3, MYH1, HHATL, TMEM52, CST6, ADCY2, SLC9A2, PPP1R27, TMEM233, KCNMA1,
MYOT, ACKR2, LSMEM1, TRDN, ACTA1, TPSAB1, COX6A2, AGBL1, ART5, AQP4, LDB3, ITGB1BP2, MB, SYPL2, MYLK2, ACTN3, ARPP21, NMRK2, ENO3, PHF24, KCNC1, BMPR1B, MYH6, KNG1, JSRP1,
TRIM72, SPTB, CNKSR1, LRRC2, SMCO1, MKX, CACNG6, CLIP4, MYOZ2, ASB5

Gene set: GSE124621 PGRMC2-AdiposeTissueKO Mm BAT
Study: GSE124621
